Gene list: CPC010 VCAP 24H-tibolone-10.0
Species: Homo sapiens
Database: Enrichr library LINCS L1000 Chem Pert
Set type: genes differentially expressed after treatment with a drug or compound
Resource: https://clue.io/

Up-regulated or higher (58):
ABCA5, ADCYAP1, ADH5, AKR1C2, AMDHD2, APBA1, ARHGAP35, ARID5B, ATF7IP, ATP2B1, BAIAP2, CA14, CASP1, CCDC144A, CCNA2, CEBPD, CFH, CREBL2, CTBP2, CYLD, DDIT4, DIMT1, DNMT3L, DYRK1B, EDEM3,
EIF2S1, ERG, ETV2, FAM131B, GJB3, GLP1R, GPR161, GRB10, GRM4, HAVCR1, HTR5A, ITGA7, ITIH4, KRT19P2, LSM14A, MARS1, ME2, MPIG6B, NOL3, NPRL3, NRXN2, NUDT21, NUP210, PLS1, PROS1,
RENBP, SHTN1, SOS2, TRAPPC6A, UGGT1, VWA7, ZWILCH, ZWINT

Down-regulated or lower (105):
ATP6V0C ARTN HLA-DRA ADGRB1 PSME2 CHIC2 CAPN2 CASP7 DAXX CABIN1 ANKRD36BP2 CIAO3 ADCY1 UBE3B ACO2 ANXA11 GK CRISP3 FGFR2 PSMG1 TADA3 TENT4A BAHD1 CRB1 CRYBB1
GRK3 SNCA ELK1 TGFBR2 SHB ACTB PIP4K2B BRCA2 CPLANE1 ASGR2 ZC2HC1C CDKN2D MAPRE3 ASH1L RPL39L ATG4B OXCT1 HNRNPC LINC00652 ATP7A BCL7A ADAM5 GART ARPP19 APOC4
ARF1 FCAR TRAPPC13 SPTAN1 ARMC8 BLNK FUBP1 DDX17 FOLH1 GRK5 LAGE3 GABRR2 NALF2 ZMYM2 ELK4 CES3 TNFRSF25 AKT1 ATP5MJ HAO2 HGF AMD1 GRID2 CCNH KDSR
CDC27 LSR ABCC6 CHRNA6 CHMP6 HAUS6 SMNDC1 ANK2 KIFBP APRT FTSJ1 BCAP29 COA1 C2CD2 STAT5B COL5A1 MYL9 DSP HMGB3P1 BLOC1S1 ADI1 CRK DUSP3 DEGS1 AMH
CNOT4 TPD52L2 AURKA ANXA2P3 EED
